CB-45-VH79_1uM
Homo sapiens, Harmonizome dataset NIBR DRUG-seq U2OS MoA Box Gene Expression Profiles

Dose=1uM (Novartis)

Set type: drug perturbation
Association: gene-drug perturbation associations by differential expression of gene following drug perturbation
Measurement: gene expression by RNA-seq

Increased expression (15):
RPS15A, RPS27L, UQCRQ, COX7C, RPL34, RPS12, CCND2, CDPF1, COX6C, FAU, RPS29, RPL37, RPS17, APRT, RPS27A

Decreased expression (6):
- RPS7 (ribosomal protein S7)
- TK1 (thymidine kinase 1)
- CDC20 (cell division cycle 20)
- WWP2 (WW domain containing E3 ubiquitin protein ligase 2)
- ELP5 (elongator acetyltransferase complex subunit 5)
- PNMA6A (PNMA family member 6A)
